# LJP009 HCC515 24H-KIN001-220-0.37

Organism: Homo sapiens
Source: Enrichr library LINCS L1000 Chem Pert
Set type: genes differentially expressed after treatment with a drug or compound
Resource: https://clue.io/

Up-regulated or higher (25):
- EPB41L3 (erythrocyte membrane protein band 4.1 like 3)
- KIF20A (kinesin family member 20A)
- ADGRE5 (adhesion G protein-coupled receptor E5)
- ITGA4 (integrin subunit alpha 4)
- GATD3 (glutamine amidotransferase class 1 domain containing 3)
- RPS11 (ribosomal protein S11)
- THBS1 (thrombospondin 1)
- DDX42 (DEAD-box helicase 42)
- PCK1 (phosphoenolpyruvate carboxykinase 1)
- GHR (growth hormone receptor)
- GCH1 (GTP cyclohydrolase 1)
- ZDHHC11 (zDHHC palmitoyltransferase 11)
- PFKL (phosphofructokinase, liver type)
- ISG15 (ISG15 ubiquitin like modifier)
- CDC20 (cell division cycle 20)
- CCN1 (cellular communication network factor 1)
- FOS (Fos proto-oncogene, AP-1 transcription factor subunit)
- KLF2 (KLF transcription factor 2)
- UBE2S (ubiquitin conjugating enzyme E2 S)
- NEK2 (NIMA related kinase 2)
- PLK1 (polo like kinase 1)
- OXTR (oxytocin receptor)
- GREM1 (gremlin 1, DAN family BMP antagonist)
- KIF14 (kinesin family member 14)
- AURKA (aurora kinase A)

Down-regulated or lower (36):
- PON2 (paraoxonase 2)
- GJA1 (gap junction protein alpha 1)
- C1RL (complement C1r subcomponent like)
- MGP (matrix Gla protein)
- MMP7 (matrix metallopeptidase 7)
- HK1 (hexokinase 1)
- CLEC2B (C-type lectin domain family 2 member B)
- CTNND1 (catenin delta 1)
- C3 (complement C3)
- MXRA5 (matrix remodeling associated 5)
- STAB1 (stabilin 1)
- LEF1 (lymphoid enhancer binding factor 1)
- NAMPT (nicotinamide phosphoribosyltransferase)
- COL6A1 (collagen type VI alpha 1 chain)
- OPN3 (opsin 3)
- QPCT (glutaminyl-peptide cyclotransferase)
- MUC5B (mucin 5B, oligomeric mucus/gel-forming)
- GUSBP3 (GUSB pseudogene 3)
- DNAJC12 (DnaJ heat shock protein family (Hsp40) member C12)
- S100P (S100 calcium binding protein P)
- DCLK1 (doublecortin like kinase 1)
- SPRR3 (small proline rich protein 3)
- IL32 (interleukin 32)
- FXYD3 (FXYD domain containing ion transport regulator 3)
- ALDH1A3 (aldehyde dehydrogenase 1 family member A3)
- FABP5 (fatty acid binding protein 5)
- PLTP (phospholipid transfer protein)
- TPD52L1 (TPD52 like 1)
- MYC (MYC proto-oncogene, bHLH transcription factor)
- SOX9 (SRY-box transcription factor 9)
- KRT13 (keratin 13)
- MRTFB (myocardin related transcription factor B)
- RPS4Y1 (ribosomal protein S4 Y-linked 1)
- CTSB (cathepsin B)
- TM4SF1 (transmembrane 4 L six family member 1)
- KRT19 (keratin 19)
